Organism: Homo sapiens
Source: Enrichr library LINCS L1000 Chem Pert Consensus Sigs
Set type: genes differentially expressed after treatment with a drug or compound
Resource: https://maayanlab.cloud/sigcom-lincs/#/Download

Up-regulated or higher (245):
ZWINT, SPRY1, PDZRN3, NSD2, TMEM164, MCM5, MDK, CD44, SFTPA2, CFD, SRPX, CDC45, INAVA, PMEPA1, CLGN, CNPY3, MAGEA3, DUSP7, BPHL, CCND1, BMPR1A, TFPI2, EMP2, FEN1, DHDDS,
RIN2, PCGF2, ADO, CENPM, PLXDC1, AKAP1, DPM3, ADGRF5, LRRC15, IFRD2, CDHR1, KCTD12, MAGEA6, HOMER2, CEACAM6, HDC, SFN, RGS5, C4BPA, REC8, OAS3, GRWD1, SEMA3F, FANCG, ZHX2,
PFKM, ASPH, ALOX5, ASPN, RNASE3, CPE, MAFB, AHNAK2, TLE1, EXOSC4, TACC2, UGDH, KAT2B, JAG1, DKC1, SFRP4, PBX3, SNAP29, SLIT2, THBD, OAS1, CRISP3, SLC39A4, DTL, ATAD2,
BYSL, CTDSPL, CCL20, TPSB2, PTP4A3, DLC1, COLEC12, FKBP4, OSBPL3, CST6, SCRIB, SCUBE2, GMPR, ANGPTL2, CLC, MEIS2, EPHB2, LTBP1, DDX21, CISD1, RNF144A, LCMT2, SSBP2, ODC1, IRS1,
DSC1, QPCT, BMI1, GPR20, SAC3D1, ZFPM2, LSM5, CD320, MGP, DCLK1, SLC29A1, SLC35F2, WWC3, SLC7A5, LRIG1, AKR1C2, LAMP5, SMC1A, PUF60, RPS4Y1, CREB1, ITGA4, AMIGO2, INHBB, ATP9B,
ACO2, PUM3, CENPU, INPP5A, NCAM1, PMEL, PLAT, KANK1, EMP3, SDC1, LRP8, ZBTB20, DDX56, DPT, RTN1, SEMA3C, SLC7A8, DACH1, MCM3, ZNF185, SLC19A2, ANK2, MFAP4, LGALS3, BCHE,
ABCC4, LEF1, SLC24A3, TACC3, NBL1, FXYD3, FLRT2, SPON2, GPAA1, TMEM45A, DEGS1, NREP, BNC2, PALMD, TESK1, CCR2, LIMCH1, PLN, GTPBP4, PWP2, DCT, RPIA, NUP85, AQP3, PPOX,
LPAR2, ANKS1A, CELSR1, SGMS1, MCUB, MAOA, UBE2C, CHST2, IPO9, GUCY1A1, GEMIN4, DGCR8, CYC1, PCDH17, SIGMAR1, SLC20A1, ABCC10, KCNS3, MOK, OGFOD3, MELK, MN1, UCP2, LIF, NINL,
CDC20, NVL, NAV3, WT1, GPNMB, CRYBG3, MEIS1, MAF, TGFBI, SPON1, CDCA4, MYOF, ALDH3B2, CTPS1, DNAJA3, CYP4B1, ELAC2, ESRP2, FLNC, FRZB, CD36, MRPS16, AKR7A2, UBR7, KANK2,
FBLN1, DGCR2, MATN2, BOP1, AKR1C1, EDN1, YTHDF1, MCM7, GREM1, PLEC, PTGER3, LYPD1, SNX13, TPPP3, MEA1, METTL1, PDLIM3, SQLE, TPSAB1, RAI2

Down-regulated or lower (248):
SERPINA3, TP53, SNX3, PTGDS, PDK4, AKAP7, ALDH1A1, RCAN1, PSIP1, BAALC, MMP12, ELMO1, TFF1, AP3S1, ALDOB, IFITM2, MNAT1, MME, COX4I1, C1RL, BDH2, RARRES1, SERPINE2, PLA2G2A, LRIF1,
EIF5A, PERP, ARMCX3, CORO1A, SERPINA1, EFHD1, HSPB1, TRIM22, CCNC, MAP7, RAD23B, SGK1, PLIN3, CEACAM1, MKNK2, TARBP1, SLC1A1, LTF, SMAD5, RHOB, UGT2A3, CHAC1, SOD2, MT1E, CHIC2,
TMEM176A, NR2F1, SLC7A11, UGT2B28, MT1HL1, GALNT14, SAT1, RAB29, TBC1D15, SLC17A3, TNFRSF11B, HERPUD1, FHL1, MIF, MORF4L2, HSP90AA1, GYPC, TOX, WFDC2, PDZK1, WFDC1, CCDC28A, MSX1, RAB13, GABARAPL1,
MGST3, CDO1, TMOD3, U2AF1, STOM, MSRA, KIF20A, NNMT, IFRD1, CEBPG, SH3GL2, AOX1, RGS2, ANPEP, NDFIP1, CD52, ETNPPL, SULT2A1, CXCL13, DRC9, PRKACB, SALL1, SEL1L3, ANKRA2, TSC22D3,
CST3, CXCL6, PTP4A1, DPYS, COL4A2, TAGLN2, KLHL24, KRT17, FAM169A, TPI1, MMP1, ADPRM, CHI3L1, EIF2S3, FBXO11, SWAP70, MMP10, A1CF, DNAJB9, CDKN1A, DDIT4, LITAF, MMP9, GOT1, CCNB1,
FGF9, LY75, AKIRIN1, BAX, NDEL1, SPINT2, EDN3, FAIM, MT1F, OLFM4, SPP1, LTA4H, ZNF277, VPS8, IL32, KRT14, CDC42, EIF3F, IMPA1, MT1H, USH1C, MLF2, CLIC4, AOC1, ENPP2,
SCRG1, CD40, GNAI1, KCNJ16, CDK7, DDIT3, CCNG2, ASS1, RBP4, ACTB, SLC2A3, SLC2A5, F2RL1, CTH, RAB5A, VAMP1, OXTR, GABRP, ATG5, GLUL, SERPINB9, ETHE1, PRDX1, GSTA1, PCSK1,
RAB11FIP1, MT1G, SORBS2, HSPA8, TFPI, CRYAB, GPM6B, RFTN1, DLST, CGRRF1, SLC38A2, STC2, IFITM3, MEOX2, MXRA7, PGAM1, CAPNS1, EIF2S2, FABP7, HSPA5, SLC39A14, ANG, MT1M, DZIP1, CLDN10,
PLK2, CCNG1, TMEM176B, BEX3, FOXC1, GABARAPL2, IL33R, CXCL8, BNIP3L, COX6B1, ITGAE, CLU, IGFBP2, IRF6, FBLN5, TBX3, MS4A1, SLC27A2, MAP1LC3B, RABAC1, PSG5, POPDC3, HLF, DHX40, IFITM1,
CDK19, NLRP2, GC, MYL6B, CYB5R2, DLK1, OAZ1, TCEAL9, SPINK4, MT2A, CD59, YPEL5, KRT7, EHHADH, RASGRP1, PADI2, PDIA3, RHEB, RGS13, MSMO1, FSD1, SNAP25, MT1X

Set: Maraviroc
